Organism: Homo sapiens
Source: Harmonizome dataset Tahoe Therapeutics Tahoe 100M Perturbation Atlas
Set type: drug perturbation
Association: gene-drug perturbation associations by differential expression of gene following drug perturbation
Measurement: gene expression by RNA-seq

Increased expression (100):
ERRFI1, TMSB4X, DST, CANX, HSP90B1, HSP90AB1, MACF1, HSPA5, APP, SPAG9, DLG1, DYNC1H1, ARHGAP5, CD44, FMNL2, NPM1, RAI1, JMJD1C, PGK1, SMG1, TRIO, MYOF, SRGAP1, FNIP1, AHNAK,
SLC4A7, SLC38A2, EEF1A1, BZW1, EHBP1, OGA, MYH9, ESYT2, PLK2, GBE1, RASSF8, EZR, ANXA1, RERE, VCL, ERO1A, KDM3A, XPO1, AFF4, SET, TRIP12, DOCK11, DNAJC5, HNRNPU, MINDY2,
PUM2, UBR4, LDHA, BNIP3L, CKAP5, USP9X, MATR3, PPP2R2A, SEMA3A, DSCAM, UAP1, FXR1, YWHAG, PIAS2, CLTC, YWHAE, RUNX1, LRPPRC, YEATS2, PODXL, MBNL2, PABPC1, EFNA5, SMURF2, CNOT1,
SOD2, HSPA9, EREG, IQGAP1, CTNNA1, BIRC6, CSNK1A1, P4HA1, PTK2, NFAT5, PTMA, CENPF, SLK, IPO7, SCD, CSDE1, AHNAK2, TTC3, UBR5, EPHA4, SYNCRIP, KMT2C, ADAM10, HELZ, STAG2

Decreased expression (100):
MT2A, GAPDH, TMSB10, FTL, VIM, RPL35A, RPS8, MT1E, RPS19, MT1X, RPL23, RPS6, RPLP2, HMGA1, RPLP1, HSP90AA1, RPL36, RPL28, RPS23, RPL12, RPS29, EGR1, RPL31, RPL19, RPL5,
IFITM1, RPL37A, ACTG1, POTEF, TNFRSF6B, SRGN, RPL8, RPS27, RPS10, S100A9, RPL34, RPL17-C18orf32, TPT1, RPS15, RPL35, RPL32, RPS14, SERPINE1, RPL27, TIMP1, RPS13, RPL11, IFI6, PKM, PRDX1,
RPL18, RPS25, S100A10, RPL26, AREG, RPS21, RPL9, RPS3, FOSL1, TP63, RPS24, RPS11, S100A6, SHC1, HELZ2, PFN1, RPS5, RPL38, RACK1, RPS17, RPS4X, RPS12, S100A11, HLA-B, RPL37,
IFITM3, LGALS1, RPS16, TNFRSF10D, EIF5B, HLA-A, RPS2, RPL7A, RPS20, SEC61G, TUBB4B, SLCO4A1, SERPINA3, RPL27A, YBX1, B2M, CADM2, MAP1LC3B, ZFP36L1, PHLDA1, GCLM, RPL36A, EEF1G, POLR2A, MYL12B

Gene list: Artemether_MIA PaCa-2
Artemether perturbation in MIA PaCa-2 cell line (Tahoe Therapeutics)
